Ouabain (Octahydrate)_SHP-77
Homo sapiens, Harmonizome dataset Tahoe Therapeutics Tahoe 100M Perturbation Atlas

Ouabain (Octahydrate) perturbation in SHP-77 cell line (Tahoe Therapeutics)

Set type: drug perturbation
Association: gene-drug perturbation associations by differential expression of gene following drug perturbation
Measurement: gene expression by RNA-seq

Increased expression (100):
- TENM1 (teneurin transmembrane protein 1)
- PDE10A (phosphodiesterase 10A)
- TOP2A (DNA topoisomerase II alpha)
- HNRNPA2B1 (heterogeneous nuclear ribonucleoprotein A2/B1)
- HSP90AA1 (heat shock protein 90 alpha family class A member 1)
- CENPF (centromere protein F)
- NAMPT (nicotinamide phosphoribosyltransferase)
- CTNNA1 (catenin alpha 1)
- SASH1 (SAM and SH3 domain containing 1)
- SLC7A2 (solute carrier family 7 member 2)
- SNAP25 (synaptosome associated protein 25)
- PCSK1 (proprotein convertase subtilisin/kexin type 1)
- SPTBN1 (spectrin beta, non-erythrocytic 1)
- HUWE1 (HECT, UBA and WWE domain containing E3 ubiquitin protein ligase 1)
- CKAP5 (cytoskeleton associated protein 5)
- G2E3 (G2/M-phase specific E3 ubiquitin protein ligase)
- MYH9 (myosin heavy chain 9)
- ECT2 (epithelial cell transforming 2)
- FAT1 (FAT atypical cadherin 1)
- XPO1 (exportin 1)
- FLOT1 (flotillin 1)
- TPK1 (thiamin pyrophosphokinase 1)
- PCM1 (pericentriolar material 1)
- SINHCAF (SIN3-HDAC complex associated factor)
- UBC (ubiquitin C)
- ATAD2 (ATPase family AAA domain containing 2)
- TOP2B (DNA topoisomerase II beta)
- HSPA8 (heat shock protein family A (Hsp70) member 8)
- PLEKHG2 (pleckstrin homology and RhoGEF domain containing G2)
- ASPM (assembly factor for spindle microtubules)
- AURKA (aurora kinase A)
- CCNB1 (cyclin B1)
- ENO1 (enolase 1)
- IRS2 (insulin receptor substrate 2)
- TPX2 (TPX2 microtubule nucleation factor)
- SLC5A3 (solute carrier family 5 member 3)
- NFKBIZ (NFKB inhibitor zeta)
- PPME1 (protein phosphatase methylesterase 1)
- ELL2 (elongation factor for RNA polymerase II 2)
- RAD21 (RAD21 cohesin complex component)
- PCCA (propionyl-CoA carboxylase subunit alpha)
- HSPH1 (heat shock protein family H (Hsp110) member 1)
- AHR (aryl hydrocarbon receptor)
- GRAMD1B (GRAM domain containing 1B)
- MT2A (metallothionein 2A)
- HSP90AB1 (heat shock protein 90 alpha family class B member 1)
- ANLN (anillin, actin binding protein)
- CDCA2 (cell division cycle associated 2)
- TTK (TTK protein kinase)
- APP (amyloid beta precursor protein)
- PDE4B (phosphodiesterase 4B)
- PDK4 (pyruvate dehydrogenase kinase 4)
- HNRNPU (heterogeneous nuclear ribonucleoprotein U)
- KIF5B (kinesin family member 5B)
- HNRNPA1 (heterogeneous nuclear ribonucleoprotein A1)
- FXR1 (FMR1 autosomal homolog 1)
- ARHGAP11A (Rho GTPase activating protein 11A)
- GPCPD1 (glycerophosphocholine phosphodiesterase 1)
- PEG10 (paternally expressed 10)
- EZH2 (enhancer of zeste 2 polycomb repressive complex 2 subunit)
- EEF2 (eukaryotic translation elongation factor 2)
- KNL1 (kinetochore scaffold 1)
- SFPQ (splicing factor proline and glutamine rich)
- GOLIM4 (golgi integral membrane protein 4)
- TUBGCP3 (tubulin gamma complex component 3)
- HSPA1A (heat shock protein family A (Hsp70) member 1A)
- MYEF2 (myelin expression factor 2)
- DUSP4 (dual specificity phosphatase 4)
- USP9X (ubiquitin specific peptidase 9 X-linked)
- KIAA0586 (KIAA0586)
- PCBP2 (poly(rC) binding protein 2)
- CKAP2 (cytoskeleton associated protein 2)
- ARL6IP1 (ARL6 interacting reticulophagy regulator 1)
- UBR5 (ubiquitin protein ligase E3 component n-recognin 5)
- CENPE (centromere protein E)
- RACGAP1 (Rac GTPase activating protein 1)
- SGO2 (shugoshin 2)
- SPAG5 (sperm associated antigen 5)
- ATF3 (activating transcription factor 3)
- NPTN (neuroplastin)
- DPYSL3 (dihydropyrimidinase like 3)
- IQGAP3 (IQ motif containing GTPase activating protein 3)
- DLGAP5 (DLG associated protein 5)
- MTMR7 (myotubularin related protein 7)
- KIF11 (kinesin family member 11)
- BUB1B (BUB1 mitotic checkpoint serine/threonine kinase B)
- CHORDC1 (cysteine and histidine rich domain containing 1)
- GPRIN3 (GPRIN family member 3)
- GPSM2 (G protein signaling modulator 2)
- ILF3 (interleukin enhancer binding factor 3)
- DNAJB1 (DnaJ heat shock protein family (Hsp40) member B1)
- NUF2 (NUF2 component of NDC80 kinetochore complex)
- NR4A1 (nuclear receptor subfamily 4 group A member 1)
- MBNL2 (muscleblind like splicing regulator 2)
- PGAP1 (post-GPI attachment to proteins inositol deacylase 1)
- CEP70 (centrosomal protein 70)
- PTP4A1 (protein tyrosine phosphatase 4A1)
- POLR2B (RNA polymerase II subunit B)
- STK24 (serine/threonine kinase 24)
- NCKAP1 (NCK associated protein 1)

Decreased expression (100):
- NALF1 (NALCN channel auxiliary factor 1)
- HSP90B1 (heat shock protein 90 beta family member 1)
- GPC6 (glypican 6)
- NRG1 (neuregulin 1)
- SCG2 (secretogranin II)
- RIMS2 (regulating synaptic membrane exocytosis 2)
- STC1 (stanniocalcin 1)
- IGFBP2 (insulin like growth factor binding protein 2)
- IGFBP5 (insulin like growth factor binding protein 5)
- ADARB2 (adenosine deaminase RNA specific B2 (inactive))
- SNTG1 (syntrophin gamma 1)
- KCNB2 (potassium voltage-gated channel subfamily B member 2)
- CNTNAP2 (contactin associated protein 2)
- NKAIN2 (sodium/potassium transporting ATPase interacting 2)
- ASH1L (ASH1 like histone lysine methyltransferase)
- ACTG1 (actin gamma 1)
- NDRG1 (N-myc downstream regulated 1)
- RPL37A (ribosomal protein L37a)
- CHGB (chromogranin B)
- SMYD3 (SET and MYND domain containing 3)
- GBE1 (1,4-alpha-glucan branching enzyme 1)
- RORA (RAR related orphan receptor A)
- DTNA (dystrobrevin alpha)
- TSHZ2 (teashirt zinc finger homeobox 2)
- LSAMP (limbic system associated membrane protein)
- RGS7 (regulator of G protein signaling 7)
- MAP1B (microtubule associated protein 1B)
- IGF2BP3 (insulin like growth factor 2 mRNA binding protein 3)
- TMSB4X (thymosin beta 4 X-linked)
- ZBTB20 (zinc finger and BTB domain containing 20)
- CAMK1D (calcium/calmodulin dependent protein kinase ID)
- RPS6 (ribosomal protein S6)
- EGR1 (early growth response 1)
- STXBP5L (syntaxin binding protein 5L)
- KIF26B (kinesin family member 26B)
- S100A9 (S100 calcium binding protein A9)
- ISG15 (ISG15 ubiquitin like modifier)
- P4HB (prolyl 4-hydroxylase subunit beta)
- MCTP1 (multiple C2 and transmembrane domain containing 1)
- RABGEF1 (RAB guanine nucleotide exchange factor 1)
- ESRRG (estrogen related receptor gamma)
- SQSTM1 (sequestosome 1)
- RPL38 (ribosomal protein L38)
- PTMA (prothymosin alpha)
- EIF1 (eukaryotic translation initiation factor 1)
- HM13 (histocompatibility minor 13)
- KLHL29 (kelch like family member 29)
- TXNIP (thioredoxin interacting protein)
- RPS21 (ribosomal protein S21)
- LINGO2 (leucine rich repeat and Ig domain containing 2)
- AMN1 (antagonist of mitotic exit network 1 homolog)
- CACNA1A (calcium voltage-gated channel subunit alpha1 A)
- HSPA5 (heat shock protein family A (Hsp70) member 5)
- ST18 (ST18 C2H2C-type zinc finger transcription factor)
- TAS2R14 (taste 2 receptor member 14)
- ATP5F1E (ATP synthase F1 subunit epsilon)
- EPHA6 (EPH receptor A6)
- FTL (ferritin light chain)
- RPL37 (ribosomal protein L37)
- DENND4A (DENN domain containing 4A)
- GPC5 (glypican 5)
- EGLN3 (egl-9 family hypoxia inducible factor 3)
- NIPBL (NIPBL cohesin loading factor)
- GRB10 (growth factor receptor bound protein 10)
- GNG4 (G protein subunit gamma 4)
- NBEA (neurobeachin)
- KTN1 (kinectin 1)
- RPL26 (ribosomal protein L26)
- ZSWIM6 (zinc finger SWIM-type containing 6)
- EYA2 (EYA transcriptional coactivator and phosphatase 2)
- RPLP1 (ribosomal protein lateral stalk subunit P1)
- SETX (senataxin)
- GMDS (GDP-mannose 4,6-dehydratase)
- TANC2 (tetratricopeptide repeat, ankyrin repeat and coiled-coil containing 2)
- RPS16 (ribosomal protein S16)
- B2M (beta-2-microglobulin)
- CNKSR3 (CNKSR family member 3)
- EIF4G3 (eukaryotic translation initiation factor 4 gamma 3)
- RPS19 (ribosomal protein S19)
- ARFGEF3 (ARFGEF family member 3)
- RPS25 (ribosomal protein S25)
- GNAS (GNAS complex locus)
- CAMTA1 (calmodulin binding transcription activator 1)
- TBC1D22A (TBC1 domain family member 22A)
- ZFHX3 (zinc finger homeobox 3)
- GOLGB1 (golgin B1)
- CEBPZ (CCAAT enhancer binding protein zeta)
- TAF1D (TATA-box binding protein associated factor, RNA polymerase I subunit D)
- PDIA3 (protein disulfide isomerase family A member 3)
- KCND2 (potassium voltage-gated channel subfamily D member 2)
- TAX1BP1 (Tax1 binding protein 1)
- SIPA1L3 (signal induced proliferation associated 1 like 3)
- ZSWIM5 (zinc finger SWIM-type containing 5)
- HOMER1 (homer scaffold protein 1)
- PLCB1 (phospholipase C beta 1)
- SDK1 (sidekick cell adhesion molecule 1)
- SEC11C (SEC11 homolog C, signal peptidase complex subunit)
- TUSC3 (tumor suppressor candidate 3)
- FAF1 (Fas associated factor 1)
- BZW1 (basic leucine zipper and W2 domains 1)
